Gene list: CPC013 HA1E 6H-np-001821-10.0
Species: Homo sapiens
Database: Enrichr library LINCS L1000 Chem Pert
Set type: genes differentially expressed after treatment with a drug or compound
Resource: https://clue.io/

Up-regulated or higher (100):
- HUNK (hormonally up-regulated Neu-associated kinase)
- MTMR7 (myotubularin related protein 7)
- RFC2 (replication factor C subunit 2)
- MEIS3P1 (Meis homeobox 3 pseudogene 1)
- PLPBP (pyridoxal phosphate binding protein)
- MT1G (metallothionein 1G)
- BTN2A2 (butyrophilin subfamily 2 member A2)
- ADCYAP1 (adenylate cyclase activating polypeptide 1)
- A4GALT (alpha 1,4-galactosyltransferase (P1PK blood group))
- CTBP2 (C-terminal binding protein 2)
- CENPC (centromere protein C)
- ARL4C (ARF like GTPase 4C)
- DNTTIP2 (deoxynucleotidyltransferase terminal interacting protein 2)
- CHD5 (chromodomain helicase DNA binding protein 5)
- MPIG6B (megakaryocyte and platelet inhibitory receptor G6b)
- KIF5C (kinesin family member 5C)
- AAK1 (AP2 associated kinase 1)
- PKP3 (plakophilin 3)
- OR1D2 (olfactory receptor family 1 subfamily D member 2)
- HAVCR1 (hepatitis A virus cellular receptor 1)
- DNAI2 (dynein axonemal intermediate chain 2)
- HUS1 (HUS1 checkpoint clamp component)
- TBC1D9B (TBC1 domain family member 9B)
- NRL (neural retina leucine zipper)
- LDLRAP1 (low density lipoprotein receptor adaptor protein 1)
- ELAC2 (elaC ribonuclease Z 2)
- PATJ (PATJ crumbs cell polarity complex component)
- QKI (QKI, KH domain containing RNA binding)
- PAGR1 (PAXIP1 associated glutamate rich protein 1)
- POU3F2 (POU class 3 homeobox 2)
- NOX4 (NADPH oxidase 4)
- BMP3 (bone morphogenetic protein 3)
- MS4A12 (membrane spanning 4-domains A12)
- KCNQ1 (potassium voltage-gated channel subfamily Q member 1)
- ZNF329 (zinc finger protein 329)
- ZZEF1 (zinc finger ZZ-type and EF-hand domain containing 1)
- TAOK2 (TAO kinase 2)
- NUDT21 (nudix hydrolase 21)
- DICER1 (dicer 1, ribonuclease III)
- POLD4 (DNA polymerase delta 4, accessory subunit)
- DTNA (dystrobrevin alpha)
- DPM2 (dolichyl-phosphate mannosyltransferase subunit 2, regulatory)
- ZRSR2 (zinc finger CCCH-type, RNA binding motif and serine/arginine rich 2)
- APOE (apolipoprotein E)
- IL16 (interleukin 16)
- MSX1 (msh homeobox 1)
- NCR3 (natural cytotoxicity triggering receptor 3)
- HSP90B1 (heat shock protein 90 beta family member 1)
- TM4SF1 (transmembrane 4 L six family member 1)
- CEP104 (centrosomal protein 104)
- CAPRIN1 (cell cycle associated protein 1)
- WFDC8 (WAP four-disulfide core domain 8)
- DTL (denticleless E3 ubiquitin protein ligase adapter)
- CLEC16A (C-type lectin domain containing 16A)
- LRFN4 (leucine rich repeat and fibronectin type III domain containing 4)
- KRIT1 (KRIT1 ankyrin repeat containing)
- IGHM (immunoglobulin heavy constant mu)
- PHGDH (phosphoglycerate dehydrogenase)
- GAR1 (GAR1 ribonucleoprotein)
- NBR1 (NBR1 autophagy cargo receptor)
- MELK (maternal embryonic leucine zipper kinase)
- TCP11L1 (t-complex 11 like 1)
- KAT8 (lysine acetyltransferase 8)
- NFATC3 (nuclear factor of activated T cells 3)
- LIN7A (lin-7 cell polarity scaffold A)
- ZNF93 (zinc finger protein 93)
- TAF4 (TATA-box binding protein associated factor 4)
- HSPH1 (heat shock protein family H (Hsp110) member 1)
- CRY2 (cryptochrome circadian regulator 2)
- EIF4B (eukaryotic translation initiation factor 4B)
- COCH (cochlin)
- CD84 (CD84 molecule)
- PTK2B (protein tyrosine kinase 2 beta)
- ZNRF4 (zinc and ring finger 4)
- PNMA2 (PNMA family member 2)
- LAMP2 (lysosome associated membrane protein 2)
- LMX1B (LIM homeobox transcription factor 1 beta)
- ZZZ3 (zinc finger ZZ-type containing 3)
- XK (X-linked Kx blood group antigen, Kell and VPS13A binding protein)
- ZNF33B (zinc finger protein 33B)
- ZNF84 (zinc finger protein 84)
- VWA7 (von Willebrand factor A domain containing 7)
- UBR7 (ubiquitin protein ligase E3 component n-recognin 7)
- ASAP2 (ArfGAP with SH3 domain, ankyrin repeat and PH domain 2)
- ALOX5AP (arachidonate 5-lipoxygenase activating protein)
- EVL (Enah/Vasp-like)
- BPESC1 (blepharophimosis, epicanthus inversus and ptosis candidate 1)
- NRF1 (nuclear respiratory factor 1)
- ZNF839 (zinc finger protein 839)
- CFH (complement factor H)
- ESR1 (estrogen receptor 1)
- CXCL11 (C-X-C motif chemokine ligand 11)
- PTMA (prothymosin alpha)
- POLR1HASP (POLR1H antisense, pseudogene)
- MAPRE3 (microtubule associated protein RP/EB family member 3)
- MAP2K2 (mitogen-activated protein kinase kinase 2)
- ZP2 (zona pellucida glycoprotein 2)
- KCNMA1 (potassium calcium-activated channel subfamily M alpha 1)
- NRIP1 (nuclear receptor interacting protein 1)
- PRNP (prion protein (Kanno blood group))

Down-regulated or lower (88):
EEF1D, ZXDC, ASIP, CREB1, BRCA2, ABHD2, FEV, API5, ADM, APBB2, ARID5B, IGFBP1, CALM1, NUS1P3, FDFT1, AKT3, HSPA1A, DLK2, GATA3, RECK, MYO1F, JADE2, CENPM, APOOL, CACNG4,
FBXO11, CLUL1, SKP1, SMYD3, RNH1, IL13RA1, CYTL1, BMP1, PROM1, TOP2A, UBE3C, CACNB1, CTNNA1, DNAJC9, DCAF6, TJP1, PCM1, ASGR2, ZWILCH, COASY, STAT5B, MAPKAPK2, CD3E, SKIC2, ABCE1,
KCTD5, ATP6V0A2, FH, USP14, CTDP1, DDX3X, AKR1A1, UFM1, GAB2, COMT, TNFRSF4, DCK, DDR1, CCNI, CLN3, CREBBP, BCLAF1, APOC4, ACKR1, RTN2, TIMELESS, AIMP2, FXYD5, PPP2R5D, RAC2,
ATP2A3, CDH6, GGA1, COL2A1, GABRR2, GP9, LINC01565, CCL18, CYSLTR2, ASF1B, CAPRIN1, HLA-DRA, HLA-DMA
